# LJP006 MDAMB231 24H-KIN001-043-1.11

Organism: Homo sapiens
Source: Enrichr library LINCS L1000 Chem Pert
Set type: genes differentially expressed after treatment with a drug or compound
Resource: https://clue.io/

Up-regulated or higher (22):
ARL4C, CFH, CHAC1, CXCL1, CXCL3, CXCL5, DYRK3, EIF5, GARS1, IL6R, KAZN, NEU1, RXYLT1, SLC5A6, SOX4, SOX9, TARS1, TDO2, TFRC, TIPARP, VDR, XPOT

Down-regulated or lower (42):
- AXL (AXL receptor tyrosine kinase)
- BNIP3L (BCL2 interacting protein 3 like)
- CCN2 (cellular communication network factor 2)
- CCND2 (cyclin D2)
- CD9 (CD9 molecule)
- CEACAM6 (CEA cell adhesion molecule 6)
- CPE (carboxypeptidase E)
- CRIM1 (cysteine rich transmembrane BMP regulator 1)
- CRYAB (crystallin alpha B)
- CX3CR1 (C-X3-C motif chemokine receptor 1)
- EFEMP1 (EGF-like fibulin extracellular matrix protein 1)
- ERBB2 (erb-b2 receptor tyrosine kinase 2)
- FERMT2 (FERM domain containing kindlin 2)
- FLRT2 (fibronectin leucine rich transmembrane protein 2)
- GATA3 (GATA binding protein 3)
- HBB (hemoglobin subunit beta)
- HMGB2 (high mobility group box 2)
- HSPA1A (heat shock protein family A (Hsp70) member 1A)
- ID3 (inhibitor of DNA binding 3)
- ID4 (inhibitor of DNA binding 4)
- IGFBP7 (insulin like growth factor binding protein 7)
- IGKC (immunoglobulin kappa constant)
- IGL (immunoglobulin lambda locus)
- JCHAIN (joining chain of multimeric IgA and IgM)
- KRT5 (keratin 5)
- MAP7 (microtubule associated protein 7)
- MARCKS (myristoylated alanine rich protein kinase C substrate)
- METRN (meteorin, glial cell differentiation regulator)
- MYC (MYC proto-oncogene, bHLH transcription factor)
- MYLK (myosin light chain kinase)
- RASA1 (RAS p21 protein activator 1)
- S100P (S100 calcium binding protein P)
- SCGB2A1 (secretoglobin family 2A member 1)
- SCGB2A2 (secretoglobin family 2A member 2)
- SERPINE1 (serpin family E member 1)
- SFRP1 (secreted frizzled related protein 1)
- STMN1 (stathmin 1)
- TCF4 (transcription factor 4)
- TGFB1I1 (transforming growth factor beta 1 induced transcript 1)
- TPM1 (tropomyosin 1)
- TXNIP (thioredoxin interacting protein)
- ZEB1 (zinc finger E-box binding homeobox 1)
